CPC007 A375 24H-wortmannin-10.0
Homo sapiens, Enrichr library LINCS L1000 Chem Pert

Set type: genes differentially expressed after treatment with a drug or compound
Resource: https://clue.io/

Up-regulated or higher (123):
- ABCA5 (ATP binding cassette subfamily A member 5)
- ABCA6 (ATP binding cassette subfamily A member 6)
- ACBD3 (acyl-CoA binding domain containing 3)
- ACD (ACD shelterin complex subunit and telomerase recruitment factor)
- ACTG1 (actin gamma 1)
- ADAMTS7 (ADAM metallopeptidase with thrombospondin type 1 motif 7)
- ADM (adrenomedullin)
- AKAP13 (A-kinase anchoring protein 13)
- ALDH3A2 (aldehyde dehydrogenase 3 family member A2)
- ALDH4A1 (aldehyde dehydrogenase 4 family member A1)
- ALG12 (ALG12 alpha-1,6-mannosyltransferase)
- ALPK1 (alpha kinase 1)
- ANXA2P2 (annexin A2 pseudogene 2)
- AOX1 (aldehyde oxidase 1)
- AP3S2 (adaptor related protein complex 3 subunit sigma 2)
- APMAP (adipocyte plasma membrane associated protein)
- APOE (apolipoprotein E)
- AQP1 (aquaporin 1 (Colton blood group))
- AQP4 (aquaporin 4)
- ARFGAP1 (ARF GTPase activating protein 1)
- ARHGAP19 (Rho GTPase activating protein 19)
- ARHGAP33 (Rho GTPase activating protein 33)
- ARHGEF17 (Rho guanine nucleotide exchange factor 17)
- ASAH1 (N-acylsphingosine amidohydrolase 1)
- ASAP2 (ArfGAP with SH3 domain, ankyrin repeat and PH domain 2)
- ASPH (aspartate beta-hydroxylase)
- ASTN2 (astrotactin 2)
- CALU (calumenin)
- CAPN9 (calpain 9)
- CBFA2T2 (CBFA2/RUNX1 partner transcriptional co-repressor 2)
- CEP68 (centrosomal protein 68)
- CEP76 (centrosomal protein 76)
- CLASP2 (cytoplasmic linker associated protein 2)
- CLU (clusterin)
- CNMD (chondromodulin)
- COCH (cochlin)
- CRADD (CARD and death domain containing adaptor protein)
- CRAT (carnitine O-acetyltransferase)
- CRH (corticotropin releasing hormone)
- CRY2 (cryptochrome circadian regulator 2)
- CXCR5 (C-X-C motif chemokine receptor 5)
- CYP2E1 (cytochrome P450 family 2 subfamily E member 1)
- DAPK1 (death associated protein kinase 1)
- DBH (dopamine beta-hydroxylase)
- DCAF11 (DDB1 and CUL4 associated factor 11)
- DCAF6 (DDB1 and CUL4 associated factor 6)
- DIPK2B (divergent protein kinase domain 2B)
- DLGAP4 (DLG associated protein 4)
- DOCK9 (dedicator of cytokinesis 9)
- DPF2 (double PHD fingers 2)
- DSG2 (desmoglein 2)
- DST (dystonin)
- DSTNP2 (DSTN pseudogene 2)
- DTX2 (deltex E3 ubiquitin ligase 2)
- DUSP22 (dual specificity phosphatase 22)
- EI24 (EI24 autophagy associated transmembrane protein)
- EIF1AX (eukaryotic translation initiation factor 1A X-linked)
- ELP4 (elongator acetyltransferase complex subunit 4)
- ENSA (endosulfine alpha)
- ESM1 (endothelial cell specific molecule 1)
- FAM149B1 (family with sequence similarity 149 member B1)
- FGA (fibrinogen alpha chain)
- FRS2 (fibroblast growth factor receptor substrate 2)
- FRZB (frizzled related protein)
- FZD9 (frizzled class receptor 9)
- GCLC (glutamate-cysteine ligase catalytic subunit)
- GPATCH1 (G-patch domain containing 1)
- GRIN1 (glutamate ionotropic receptor NMDA type subunit 1)
- GZMK (granzyme K)
- H2BC8 (H2B clustered histone 8)
- HBB (hemoglobin subunit beta)
- HOMER3 (homer scaffold protein 3)
- HUS1 (HUS1 checkpoint clamp component)
- ID2 (inhibitor of DNA binding 2)
- IL16 (interleukin 16)
- ITGAM (integrin subunit alpha M)
- KCNMA1 (potassium calcium-activated channel subfamily M alpha 1)
- KCTD7 (potassium channel tetramerization domain containing 7)
- KIAA0485
- KLHL20 (kelch like family member 20)
- KLK2 (kallikrein related peptidase 2)
- LDHC (lactate dehydrogenase C)
- LINC01565 (long independently transcribed non-coding RNA 1565)
- MAP2K2 (mitogen-activated protein kinase kinase 2)
- MEIS3P1 (Meis homeobox 3 pseudogene 1)
- MIA2 (MIA SH3 domain ER export factor 2)
- MIF (macrophage migration inhibitory factor)
- MMP1 (matrix metallopeptidase 1)
- MYCBP2 (MYC binding protein 2)
- NBR1 (NBR1 autophagy cargo receptor)
- NCAPD2 (non-SMC condensin I complex subunit D2)
- NCR3 (natural cytotoxicity triggering receptor 3)
- NOLC1 (nucleolar and coiled-body phosphoprotein 1)
- NOTCH1 (notch receptor 1)
- NPR2 (natriuretic peptide receptor 2)
- NR0B1 (nuclear receptor subfamily 0 group B member 1)
- NR0B2 (nuclear receptor subfamily 0 group B member 2)
- NRXN2 (neurexin 2)
- NSUN5 (NOP2/Sun RNA methyltransferase 5)
- NUBP2 (NUBP iron-sulfur cluster assembly factor 2, cytosolic)
- OGFRL1 (opioid growth factor receptor like 1)
- P4HA2 (prolyl 4-hydroxylase subunit alpha 2)
- PACSIN3 (protein kinase C and casein kinase substrate in neurons 3)
- PGM1 (phosphoglucomutase 1)
- PPFIBP2 (PPFIB scaffold protein 2)
- PPIA (peptidylprolyl isomerase A)
- PPP2R5D (protein phosphatase 2 regulatory subunit B'delta)
- PRDM10 (PR/SET domain 10)
- PRDM16 (PR/SET domain 16)
- PRPF18 (pre-mRNA processing factor 18)
- RELB (RELB proto-oncogene, NF-kB subunit)
- RTN3 (reticulon 3)
- RUVBL1 (RuvB like AAA ATPase 1)
- SIGLEC8 (sialic acid binding Ig like lectin 8)
- SLC27A3 (solute carrier family 27 member 3)
- SMC1A (structural maintenance of chromosomes 1A)
- TALDO1 (transaldolase 1)
- TANC2 (tetratricopeptide repeat, ankyrin repeat and coiled-coil containing 2)
- TDRD3 (tudor domain containing 3)
- VAMP1 (vesicle associated membrane protein 1)
- ZNF148 (zinc finger protein 148)
- ZNF329 (zinc finger protein 329)
- ZNF592 (zinc finger protein 592)

Down-regulated or lower (168):
AAK1 ABHD2 ACOT13 ACTB ACTR5 ADCY1 ADD3 AHNAK ALAD ALOX12 ALOX12B AMBRA1 AMH ANKLE2 ANKRD27 ANXA3 ANXA5 AP1M2 APAF1 APC2 APP APPBP2 ARFIP1 ARHGAP26 ARHGEF2
ARHGEF40 ARIH2 ARL1 ARMC8 ARRB2 ARSB ASB1 ASNS ATP5MJ ATP6AP2 ATP6V0A1 ATP6V1D AURKA BCL6 BGN BHLHE41 BPESC1 BTN3A1 C2CD2 CACNA2D1 CD24 CD47 CD84 CD86 CDC123
CDC14A CDC16 CDH18 CDKL5 CENPA CEP135 CES3 CETP CFLAR CHAT CHD9 CHL1 CHST3 CIAO3 CLDN11 CLDN9 COL4A6 COL5A1 COLGALT2 COMT CPS1 CPS1-IT1 CYP2C9 CYP2D6 DAXX
DBN1 DCAKD DEGS1 DEPDC5 DLX4 DSCC1 E2F4 EED EGFR EIF4G1 ELF5 ELMO1 ERI2 EVA1B EXT2 FAM215A FBXW4P1 FCAR FGF18 FGFR2 FOLH1 FRAT1 FRAT2 FUBP1 FXYD3
GABBR1 GABRG2 GAS7 GFI1B GGTLC2 GK GMIP GML GNAS GNB3 GNPDA1 GPATCH3 GPLD1 GPR25 GPX7 GRAMD1C GTF2A1 GTPBP4 GUCA2B GUCY1A2 H2AC8 H2AZ2 H2BC5 HAMP HCG4
HFE HLF HMGCS1 HNRNPC HOXC4 HROB HTR3A IKBKE IL1B ITGB5 JMJD6 KIFBP LAGE3 LMX1B LRRC15 LSR MAOB MIR9-1HG MRM2 MTNAP1 NENF NGRN NIPSNAP1 NOP14-AS1 NOSIP
NR4A3 OXCT1 PIP4K2B PPP1R13B PRUNE1 PSME2 PTPRC RPN1 SACK1E SLC37A4 SMC4 STAT5B TENT5A TFDP1 TGFBR2 TIMM17B WASF3 ZC2HC1C
